Organism: Homo sapiens
Source: Enrichr library L1000 Kinase and GPCR Perturbations
Set type: genes differentially expressed after knockdown, knockout, mutation or overexpression of the named gene
Resource: https://clue.io/

Up-regulated or higher (300):
AAK1, ABHD8, ABL2, ACTL7A, ADAM22, ADAMTSL2, ADARB2, ADRA1A, AFDN, AFF3, ALX3, ANKRD55, API5, ARHGEF15, ASIC3, ASIP, ASMTL-AS1, ATG3, ATP2B3, ATPAF2, BAZ2A, BET1L, BPNT1, BTF3, BTN2A2,
BTN2A3P, C22orf31, C2CD2L, CADM3, CATSPERG, CDKL3, CEP152, CHMP1B, CHRNA4, CHRNB3, COX7C, CRACDL, CRYBA1, CRYBA4, CRYGC, CRYGD, CTRB2, CYLC1, CYP19A1, CYP2A7P1, CYP2U1, DBF4B, DCAKD, DDR1-DT, DENND1C,
DGKE, DHX34, DLGAP1, DMC1, DNAH3, DOC2A, DRD3, DTNB, DUS4L, ECE1, EEF1AKMT2, EFR3B, EIF3J, ELP6, ERN1, ERP44, ESRRB, ETV3, EXD3, EXOG, FAABTP, FAM13C, FAM182B, FAM193B, FAM204A,
FAM224A, FGF8, FLCN, FLJ42627, FN3K, FOXD2, FRMD1, FRMD4A, FSCN2, GABRR2, GBX1, GDF15, GEMIN7, GNL3L, GPR25, GPR27, GPR32, GPR4, GRM1, GSTT4, GUCY2D, H2AC18, H2BC11, HCN2, HERC6,
HES2, HNF1A, HNRNPU, HOXC10, HS3ST3B1, HTR5A, IGF2-AS, IKBKB, IL23A, INO80D, INSL6, INSRR, INTS7, IRGC, IRS4, KCNA2, KCNAB3, KCNQ3, KCNQ4, KCNS1, KCNV2, KDM4D, KIR3DX1, KLF17P1, KLHL35,
KLK15, KRT8, KXD1, LATS1, LHX5, LILRA1, LIMK1, LLPH, LMTK2, LOC100129648, LOC100131825, LOC145678, LOC440792, LOC51145, LRRC3, LTC4S, LY6G6E, MAFK, MAGEC2, MAGIX, MAP2K5, MAP3K20, MAU2, MBL1P, MC3R,
MED27, MIER2, MIP, MIR600HG, MKRN3, MKRN7P, MLLT1, MLLT10, MOCS3, MRPS18C, MSX2, MTHFR, MTMR10, MTMR8, MTNR1A, MUSK, MYEF2, NDOR1, NDST4, NENF, NEUROD4, NEUROG2, NFYC, NGB, NOVA2,
NTN3, OBSCN, ODAD2, OPRM1, OR2H1, OR2H2, OR3A2, OR7C1, OR7E19P, OSBPL7, PARD6B, PAX8, PCDHA2, PCDHA5, PCYT1B, PDCD1LG2, PDGFB, PDPR, PDZD7, PEG10, PEX16, PHF24, PHKG1, PIN1P1, PKD2L2,
PLAC4, PLSCR2, PPARD, PPIA, PPP1R37, PRDM16, PRELID3A, PRKAR1B, PRLH, PRM1, PRO2964, PSG1, PSPN, PTCH2, PURG, PYY2, QSER1, RAB14, RAB6A, RAB7A, RAD52, RBMXL2, RBPJL, RFX1, RPA4,
RPL21, RPL37, RPS14, RRAGB, RS1, RSPH6A, SAFB, SAMD14, SAMD4A, SAP30L, SCAND2P, SEC14L3, SELL, SETDB1, SH2D3C, SHANK1, SLC12A4, SLC18A3, SLC1A7, SLC24A1, SLC25A16, SLC26A1, SLC5A5, SMIM14, SOX30,
SPACA1, SPAG11A, SPATA1, SPTLC2, SQSTM1, SSX5, ST7L, STAB2, STEEP1, SUPT7L, SYT12, TACR1, TBC1D1, TBC1D22B, TBX1, TBX6, TCP10L3, THAP3, THRAP3, TNFRSF4, TNNI3K, TNP2, TNR, TNXB, TRPC3,
TUBGCP2, UBE2B, UBXN1, UCP1, UNC5C, UPF1, URB1, VPS53, WAC, WAPL, WARS2, WNT1, XYLB, ZBTB40, ZBTB6, ZC3H7B, ZIC4, ZNF132, ZNF324B, ZNF460, ZNF614, ZNF771, ZNF778, ZPR1P1, ZSWIM1

Down-regulated or lower (300):
ABCA2, ABCG4, ACAP2, ADAM30, ADAMTS6, ADGRE3, ADGRG3, ADISSP, AGO1, AMELX, ANP32CP, AOC4P, APEX1, ARMC7, ASIC1, ASMT, ATAD5, ATP1B1, ATP2C2, ATRX, B3GALT4, B4GALT2, BAIAP3, BAP1, BCL9,
BLMH, BLTP2, BTD, BTN1A1, BUB1, C13ORF41, C14orf93, C1orf174, C5AR2, CACNA1B, CADPS, CASR, CCDC33, CCDC71, CCHCR1, CDK5RAP1, CELF3, CENPC, CENPO, CEP104, CEP162, CHRNA10, CHRNA6, CHST8, CLASP2,
CMKLR1, CNNM2, CPLX2, CPNE6, CRYBB2P1, CTNNA2, DCAF13, DCLK2, DIAPH3, DNAH2, DONSON, DPYSL2, DSCR4, DTWD1, DUX1, EEF1G, EFNA5, EIF4E2, ELK4, ENOPH1, ERAP2, ERBB2, EVPL, EXOC7, FABP2,
FAH, FAM153A, FAM76A, FASLG, FASTK, FBXO22, FEN1, FEZ2, FILIP1L, FOXN2, FRAS1, FRMD8, FTL, FUT6, FUT7, GALK1, GHSR, GIPR, GNAS, GNAT1, GP6, GPATCH1, GPATCH4, GPR31, GPR45,
GRIP2, GSTCD, GTF3C1, H3C1, HDAC3, HEXA, HEYL, HIF1A, HMGB1, HNF4G, HOXC6, HSPBP1, HTR1D, ICMT, IFNA10, IFNA14, IFNA21, IFNA4, IFNA7, IFNW1, IGH, IL18RAP, IL2, IL3, INPP4B,
ITPK1, ITSN1, JMJD6, JPH3, KBTBD4, KCNA4, KDM4A, KIAA1614, KIAA1661, KIF25-AS1, KIR2DL1, KIR2DL2, KIR2DL3, KIR2DS2, KIR2DS5, KIR3DL1, KIR3DS1, KLHL25, KLRD1, KPLCE, KRTAP4-7, KRTAP5-9, LHB, LINC01711, LRAT,
LRTM1, LUC7L, LUC7L3, MAL, MAP4K5, MAPK14, MAPK1IP1L, MAPK4, MCM3AP, MED25, METTL17, MIA2, MMP20, MOGAT2, MRFAP1L1, MTOR, MUC3A, MYF5, NAA60, NAGA, NCR1, NHERF4, NIF3L1, NIN, NISCH,
NKX3-2, NMT2, NOP56, NPHP1, NPR2, NSFL1C, NSL1, NT5DC2, NUBP2, NUDT7, ONECUT1, OPA1, OR12D2, OR2S2, OR7C2, OSBPL10, P2RY4, PABPC1, PAGR1, PAX7, PAX9, PCDHB17P, PCDHGA1, PCDHGB5, PCDHGC3,
PCNA, PGM5, PGP, PHF20L1, PHLDB1, PIGQ, PIK3R2, PKDREJ, PLCH1, PLEKHM1, PLPPR2, PMF1, POFUT2, POLR3F, PPBPP2, PPFIA3, PPIP5K2, PPP2R3C, PPP3CB, PPP4R2, PRMT2, PRPF6, PRRC1, PSMD2, PTGDR,
PTPRA, PWP2, PYHIN1, RAB28, RALGAPA1, RBM10, RECQL5, REM1, RGS12, RHBDL1, RHPN1-AS1, RNF185, RNF40, RPL17, RPL19, RPL3, RPL30, RPLP0, RPS23, RPS29, RPS6, RPSA, RRP7A, SCIN, SETD2,
SGPL1, SLC2A4, SLC5A4, SLC66A3, SLC7A5, SPTA1, SPTLC3, SRF, STAG1, TADA2A, TADA3, TAFAZZIN, TAS2R7, TAS2R8, TASOR, TDRD1, TIMM8A, TIMP1, TINF2, TPI1, TRAP1, TRAV8-3, TRGV5, TRIM10, TRPC4,
TRPM3, TRPV5, TTC31, TTLL3, TUBA1B, TUBA1C, TXNL4A, TXNRD3, TYMS, UBE2O, UMPS, UNC45A, USP29, VEZT, VSX1, VWA7, WASF3, WASHC5, WDR59, WDR62, XCL1, YIF1B, ZBTB14, ZNF3, ZNF446

Gene list: TTK knockdown 96h HEPG2
